# REST SIRNA MDAMB231 HUMAN GSE63609 RNASEQ UP

Organism: Homo sapiens
Source: ChEA3 benchmark signatures
Content: genes that go up after a single transcription factor is knocked out, knocked down or overexpressed (GEO study)

Genes (358):
ABCA1, ACSL4, ACTB, ADAM17, ADAM19, ADAM9, ADAR, AKAP12, ALCAM, ANKRD17, APLP2, APOL2, APOL6, APP, ARF3, ARF4, ARL6IP1, ARRDC3, ASPH, ATF3, ATF4, ATP1B1, ATP5F1B, ATP5PB, ATXN7L3B,
B2M, B4GALT5, BAZ1A, BIRC3, BLZF1, BMAL2, BMS1, CALR, CALU, CASP7, CBX1, CCDC47, CCN1, CCND1, CD164, CD44, CD47, CD55, CD59, CD63, CDK17, CFL1, CHMP5, CLIC4, CMPK2,
CNIH1, COL4A1, CRIM1, CTNNB1, CTSL, CUL2, CXCL1, CXCL11, CXCL8, CYCS, DDX21, DDX24, DDX5, DDX60, DDX60L, DENND5A, DICER1, DKC1, DLAT, DNAJA1, DNAJB6, DTX3L, DUSP6, DYNC1LI2, EEF2,
EFR3A, EIF2S2, EIF2S3, EIF3H, EIF4A1, EIF5, EIF5A, ENDOD1, ENO1, ENY2, EPRS1, ERAP1, ERAP2, ERGIC2, ERO1A, ERRFI1, ETS1, EZR, FABP5P11, FAF2, FKBP1A, FMNL2, FNDC3A, FNDC3B, FRMD6,
FSTL1, FTL, FZD8, GANAB, GAPDH, GARS1, GBP1, GBP2, GBP3, GBP5, GCH1, GNS, GOLM1, GOLT1B, GRB10, GRPEL2, H3-3B, HAS2, HDGF, HDLBP, HERC5, HERC6, HLA-A, HLA-B, HLA-C,
HLA-E, HSP90AB1, HSP90B1, HSPA5, HSPA9, HSPD1, HYOU1, IDO1, IFI16, IFI27, IFI44, IFI44L, IFI6, IFIH1, IFIT1, IFIT2, IFIT3, IFIT5, IFITM1, IGF2BP3, IL1B, IL6ST, IL7R, INHBA, ITGA2,
ITGA6, ITGB1, ITGB8, ITPRIPL2, KLF6, KRT7, KTN1, LAMB1, LAMC2, LAP3, LDHB, LGMN, LIMA1, LRRC59, LYPLA1, MAP4K4, MAPK6, MAPRE1, MBNL2, MCL1, MMP13, MRPL36, MSN, MT-CO1, MT-CO2,
MTHFD2, MX1, MX2, MYC, NACA, NAMPT, NDUFB1, NFE2L1, NFE2L3, NFKBIA, NME2, NRSN1, NT5C3A, NT5E, NUB1, NUCLEOLIN, NUDCD1, NUP58, OAS1, OAS2, OAS3, OASL, P4HA1, PAICS, PALM2AKAP2,
PARP12, PARP14, PARP9, PDIA3, PDIA4, PDIA6, PFN1, PGAM4, PGK1, PHACTR2, PHLDB2, PKM, PLAU, PLCG2, PLK2, PLLP, PLOD2, PLPP6, PLS3, PLSCR1, PMAIP1, PNPT1, PNRC2, POLR3A, POLR3G,
PPA1, PPEF2, PPFIBP1, PPIA, PPIF, PPY, PSMB8, PSMD2, PTDSS1, PTK2, PTX3, PXDN, RAB21, RACK1, RAD23B, RAP1B, RDH11, RDX, RHOA, RICTOR, RIGI, RIMBP3C, RIPK2, RMRP, RND3,
RNF114, RNF213, RPL14, RPL15, RPL22, RPL23A, RPL29, RPL41P2, RPL7A, RPL8, RPN2, RPS11, RPS6KC1, RSAD2, SAMD9, SAMD9L, SAMHD1, SAR1A, SC5D, SCARB2, SCGB1D1, SDCBP, SEMA3C, SERPINE1, SIPA1L1,
SLC16A1, SLC39A14, SLC39A6, SLC3A2, SLC44A1, SLC71A1, SLFN5, SMARCA5, SNAPC1, SOD2, SP100, SPAG9, SPATS2L, SPTBN1, SQSTM1, SRGN, ST13, ST3GAL1, STAT1, STAT2, STC2, STT3A, SUCO, SULF2, TAGLN2,
TDRD7, TFPI2, TGFBI, TGFBR2, TGM2, TM9SF2, TMED5, TMEM123, TMEM64, TNC, TNFRSF10B, TNPO1, TPI1, TPT1, TRAM1, TRANK1, TRIM22, TRIM38, TRIM69, TSC22D1, TSR1, TUBA1C, TUBB2A, TXNDC5, TXNIP,
UAP1, UBA52, UBB, UBC, UBE2L6, UBE2W, UBE2Z, UBE3C, USP15, USP18, VCAN, VCP, VDAC1, VDAC2, VMP1, VPS35, WARS1, WASHC4, XAF1, XBP1P1, XRN1, YBX1, YWHAB, YWHAE, YWHAG,
ZC3HAV1, ZFYVE26, ZHX1, ZMPSTE24, ZNF107, ZNF146, ZNF770, ZNFX1
